Organism: Homo sapiens
Source: Harmonizome dataset CMAP Signatures of Differentially Expressed Genes for Small Molecules
Set type: small molecule perturbation
Association: gene-small molecule associations by differential expression of gene following small molecule perturbation
Measurement: gene expression by microarray

Increased expression (100):
ABCC2, ADAM28, ALDH3B2, ARAP1, ASIC1, ATP2A3, B9D1, CABIN1, CABP2, CACNA1A, CALD1, CASP2, CCPG1, CD82, CLBA1, COL11A2, COL5A1, DCAF15, DSC1, DTNA, DUSP2, ENTPD4, EPS8L1, FGF18, FGF5,
FLJ11710, FOSL2, GCKR, GDPD5, GHRHR, GINS4, GOLGA4, GRK5, GSTM4, GTF2A1, H1-3, H1-4, HERC3, JADE2, KBTBD11, KLHL1, KRT17, KSR1, LAMB3, LINC03124, LOX, MAP2K5, MAP3K9, MED18, MPPE1,
MYL10, NKX3-1, NR3C1, NUDT18, OR2F1, OSGIN1, OTUB2, PARP3, PCDHB13, PDLIM7, PICK1, PLEKHO2, POLR1F, PPIL2, PPM1F, PRKAR1B, PSIP1, PTPN21, QTMAN, RECQL5, RGS10, RGS2, RIMS3, RNFT1, RPS6KA2,
SFTPB, SGSM3, SLC1A4, SLC24A3, SLC7A1, SRSF11, ST3GAL2, TBX6, TIMM17A, TMEM63A, TMT1A, UST, VAMP2, VEGFB, VLDLR, VPS13D, WNK1, ZCCHC4, ZFP36L2, ZFP64, ZNF280A, ZNF350, ZNF428, ZNF652, ZNF862

Decreased expression (96):
ABCA11P ABCA5 ALG12 ARHGEF26 ASPHD1 BTF3P12 C14orf93 C5 CCP110 CD151 CGA CPTP CRY2 CTDSP1 DDIT3 DYNC2H1 EEF2KMT EML4 F3 FA2H FAM53B FAM86C1P FANCC FRK GLCE
GPR143 GTPBP2 GUCY1B2 IPO8 KATNBL1 KCNN4 KIF13B KYAT1 LCP1 LIG4 LRRC61 LYPD3 LYPLA2P1 LZTR1 MAB21L4 MARF1 MDN1 MRNIP MRPL44 MSMB MTM1 MTNAP1 NBEAL2 NDE1 NECAB3
P3H1 PARD6A PGAP1 PGM1 PHC1 PIGZ PLD3 PODXL POLH PRICKLE3 QSOX1 RAB30 RBM41 REPS2 RNFT2 SEMA4A SGCG SIRT2 SLC12A5 SLC35C1 SLC38A12 SP1 SRD5A3 STK25 STRN
SUPT5H SYCP2 SYNGR3 TARP TBL1XR1 TBL3 THRAP3 TMOD3 TOP6BL TRMT2A TRPV1 TUBA3C TWF2 UBQLN4 WDR33 XYLT2 YBX2 YIPF3 ZFHX3 ZNF211 ZNF480

Gene set: isoetarine-3451
